# CPC008 PC3 24H-BRD-K20492338-10.0

Organism: Homo sapiens
Source: Enrichr library LINCS L1000 Chem Pert
Set type: genes differentially expressed after treatment with a drug or compound
Resource: https://clue.io/

Up-regulated or higher (38):
SGF29, SNCA, CORO1A, IGHM, ARHGAP28, CLN5, FUBP1, GMNN, DLGAP4, GNB5, CBFA2T2, NAXD, FOXI1, CDC14B, APOE, DIPK2B, CDH3, CLCN7, CCHCR1, GYS1, ABI2, ABL1, CA12, NPBWR2, AAGAB,
EP400, CFAP45, PMP22, HNRNPH3, KCNJ5, NOTCH1, ATF1, AK2, ADH5, ZWINT, C6orf62, DUSP22, CHRDL1

Down-regulated or lower (17):
ABCC6, BCL2L1, CALU, CIB2, CPOX, EID1, EIF2B4, ELSPBP1, KIF14, LPGAT1, NOX4, NPR2, PDE4DIP, PHC1, SLC1A4, ZNF79, ZNHIT6
